Gene set: CPC006 LOVO 6H-7b-cis-10.0
Species: Homo sapiens
Database: Enrichr library LINCS L1000 Chem Pert
Set type: genes differentially expressed after treatment with a drug or compound
Resource: https://clue.io/

Up-regulated or higher (117):
- ATN1 (atrophin 1)
- SYNGR3 (synaptogyrin 3)
- ANK1 (ankyrin 1)
- ABCA1 (ATP binding cassette subfamily A member 1)
- DTNA (dystrobrevin alpha)
- ENSA (endosulfine alpha)
- IL13RA1 (interleukin 13 receptor subunit alpha 1)
- IGHM (immunoglobulin heavy constant mu)
- WASHC3 (WASH complex subunit 3)
- EMILIN1 (elastin microfibril interfacer 1)
- HAVCR1 (hepatitis A virus cellular receptor 1)
- ITGB3 (integrin subunit beta 3)
- EPOR (erythropoietin receptor)
- HGD (homogentisate 1,2-dioxygenase)
- LYRM1 (LYR motif containing 1)
- DICER1 (dicer 1, ribonuclease III)
- EP300 (EP300 lysine acetyltransferase)
- SMC1A (structural maintenance of chromosomes 1A)
- GJB3 (gap junction protein beta 3)
- CEP68 (centrosomal protein 68)
- ATP2B2 (ATPase plasma membrane Ca2+ transporting 2)
- PPP1R14B (protein phosphatase 1 regulatory inhibitor subunit 14B)
- DDX18 (DEAD-box helicase 18)
- DYNC1LI1 (dynein cytoplasmic 1 light intermediate chain 1)
- IFNGR1 (interferon gamma receptor 1)
- ERLIN1 (ER lipid raft associated 1)
- HSD17B11 (hydroxysteroid 17-beta dehydrogenase 11)
- AAGAB (alpha and gamma adaptin binding protein)
- CORO1A (coronin 1A)
- MSX1 (msh homeobox 1)
- NOC2L (NOC2 like nucleolar associated transcriptional repressor)
- HEBP1 (heme binding protein 1)
- CLU (clusterin)
- DEXI (Dexi homolog)
- ZNF329 (zinc finger protein 329)
- ALDOB (aldolase, fructose-bisphosphate B)
- CDHR1 (cadherin related family member 1)
- IER3IP1 (immediate early response 3 interacting protein 1)
- NNT (nicotinamide nucleotide transhydrogenase)
- APBA1 (amyloid beta precursor protein binding family A member 1)
- CASKIN2 (CASK interacting protein 2)
- CLCNKB (chloride voltage-gated channel Kb)
- AGK (acylglycerol kinase)
- COPZ2 (coat protein complex I subunit zeta 2)
- PMM2 (phosphomannomutase 2)
- PATJ (PATJ crumbs cell polarity complex component)
- CAPRIN1 (cell cycle associated protein 1)
- HSPH1 (heat shock protein family H (Hsp110) member 1)
- YJU2 (YJU2 splicing factor homolog)
- DMWD (DM1 locus, WD repeat containing)
- KCNMA1 (potassium calcium-activated channel subfamily M alpha 1)
- C6orf62 (chromosome 6 open reading frame 62)
- IGLL1 (immunoglobulin lambda like polypeptide 1)
- ABAT (4-aminobutyrate aminotransferase)
- CACFD1 (calcium channel flower domain containing 1)
- METTL4 (methyltransferase 4, N6-adenosine)
- ARHGEF16 (Rho guanine nucleotide exchange factor 16)
- SLC14A2 (solute carrier family 14 member 2)
- MLLT11 (MLLT11 transcription factor 7 cofactor)
- CGREF1 (cell growth regulator with EF-hand domain 1)
- CCNF (cyclin F)
- CLN3 (CLN3 lysosomal/endosomal transmembrane protein, battenin)
- HSP90B1 (heat shock protein 90 beta family member 1)
- B3GALT1 (beta-1,3-galactosyltransferase 1)
- NPM1 (nucleophosmin 1)
- ADH5 (alcohol dehydrogenase 5 (class III), chi polypeptide)
- ZNF586 (zinc finger protein 586)
- LOXL1 (lysyl oxidase like 1)
- DYNC1LI2 (dynein cytoplasmic 1 light intermediate chain 2)
- CANT1 (calcium activated nucleotidase 1)
- ERGIC3 (ERGIC and golgi 3)
- LOC100170939
- FOXC2 (forkhead box C2)
- CCKAR (cholecystokinin A receptor)
- CRBN (cereblon)
- HLTF (helicase like transcription factor)
- TM2D3 (TM2 domain containing 3)
- ANKRD12 (ankyrin repeat domain 12)
- DYSF (dysferlin)
- ST3GAL6 (ST3 beta-galactoside alpha-2,3-sialyltransferase 6)
- ARHGEF3 (Rho guanine nucleotide exchange factor 3)
- H2AC11 (H2A clustered histone 11)
- POLD4 (DNA polymerase delta 4, accessory subunit)
- HHLA1 (HHLA1 neighbor of OC90)
- ELK4 (ETS transcription factor ELK4)
- SOX11 (SRY-box transcription factor 11)
- TCERG1 (transcription elongation regulator 1)
- CENPQ (centromere protein Q)
- RPAP1 (RNA polymerase II associated protein 1)
- MPC2 (mitochondrial pyruvate carrier 2)
- NPRL3 (NPR3 like, GATOR1 complex subunit)
- ARIH1 (ariadne RBR E3 ubiquitin protein ligase 1)
- PROS1 (protein S)
- PTK2B (protein tyrosine kinase 2 beta)
- CD40 (CD40 molecule)
- CLEC16A (C-type lectin domain containing 16A)
- DTL (denticleless E3 ubiquitin protein ligase adapter)
- CEP97 (centrosomal protein 97)
- BNC2 (basonuclin zinc finger protein 2)
- NR2F6 (nuclear receptor subfamily 2 group F member 6)
- MAP2K4 (mitogen-activated protein kinase kinase 4)
- CBLL1 (Cbl proto-oncogene like 1)
- CREB1 (cAMP responsive element binding protein 1)
- IL17RC (interleukin 17 receptor C)
- ATAD2 (ATPase family AAA domain containing 2)
- PTBP2 (polypyrimidine tract binding protein 2)
- DCAF11 (DDB1 and CUL4 associated factor 11)
- PLXDC1 (plexin domain containing 1)
- XK (X-linked Kx blood group antigen, Kell and VPS13A binding protein)
- DAP (death associated protein)
- CD81 (CD81 molecule)
- ERG (ETS transcription factor ERG)
- FUBP1 (far upstream element binding protein 1)
- HLF (HLF transcription factor, PAR bZIP family member)
- BCAT2 (branched chain amino acid transaminase 2)
- ACSF2 (acyl-CoA synthetase family member 2)
- ATP2C1 (ATPase secretory pathway Ca2+ transporting 1)

Down-regulated or lower (53):
- RAB11FIP2 (RAB11 family interacting protein 2)
- BRD4 (bromodomain containing 4)
- CD63 (CD63 molecule)
- ACOT7 (acyl-CoA thioesterase 7)
- DDX3X (DEAD-box helicase 3 X-linked)
- ADM (adrenomedullin)
- RASGRF1 (Ras protein specific guanine nucleotide releasing factor 1)
- DDX17 (DEAD-box helicase 17)
- CNOT4 (CCR4-NOT transcription complex subunit 4)
- DPT (dermatopontin)
- EIF5A (eukaryotic translation initiation factor 5A)
- CDC23 (cell division cycle 23)
- APBB2 (amyloid beta precursor protein binding family B member 2)
- CREBBP (CREB binding lysine acetyltransferase)
- RECK (reversion inducing cysteine rich protein with kazal motifs)
- B4GALT7 (beta-1,4-galactosyltransferase 7)
- KNOP1 (lysine rich nucleolar protein 1)
- ASPH (aspartate beta-hydroxylase)
- DUSP3 (dual specificity phosphatase 3)
- AKR1C1 (aldo-keto reductase family 1 member C1)
- KIAA0319L (KIAA0319 like)
- FOS (Fos proto-oncogene, AP-1 transcription factor subunit)
- BAHCC1 (BAH domain and coiled-coil containing 1)
- QTGAL (queuosine-tRNA galactosyltransferase)
- CD47 (CD47 molecule)
- AKAP13 (A-kinase anchoring protein 13)
- NOP14-AS1 (NOP14 antisense RNA 1)
- DPY19L2P2 (DPY19L2 pseudogene 2)
- IKBKB (inhibitor of nuclear factor kappa B kinase subunit beta)
- TOP2A (DNA topoisomerase II alpha)
- EED (embryonic ectoderm development)
- CELA2B (chymotrypsin like elastase 2B)
- PRKAA1 (protein kinase AMP-activated catalytic subunit alpha 1)
- EID1 (EP300 interacting inhibitor of differentiation 1)
- TJP1 (tight junction protein 1)
- ESRRA (estrogen related receptor alpha)
- DHRS2 (dehydrogenase/reductase 2)
- ATXN7L1 (ataxin 7 like 1)
- NR4A2 (nuclear receptor subfamily 4 group A member 2)
- MAPKAPK2 (MAPK activated protein kinase 2)
- BCAT1 (branched chain amino acid transaminase 1)
- ASS1 (argininosuccinate synthase 1)
- DNPH1 (2'-deoxynucleoside 5'-phosphate N-hydrolase 1)
- GTF2E2 (general transcription factor IIE subunit 2)
- CPSF7 (cleavage and polyadenylation specific factor 7)
- ECPAS (Ecm29 proteasome adaptor and scaffold)
- CYP2A7 (cytochrome P450 family 2 subfamily A member 7)
- DPYD (dihydropyrimidine dehydrogenase)
- PHC1 (polyhomeotic homolog 1)
- BUB1 (BUB1 mitotic checkpoint serine/threonine kinase)
- DYNC2LI1 (dynein cytoplasmic 2 light intermediate chain 1)
- CA4 (carbonic anhydrase 4)
- SKP1 (S-phase kinase associated protein 1)
